Set: Melatonin-2000 mg/kg in Corn Oil-Rat-Liver-0.25d
Species: Rattus norvegicus
Database: Enrichr library DrugMatrix
Set type: genes differentially expressed in rat or human cells and tissues after a compound
Resource: https://ntp.niehs.nih.gov/drugmatrix/

Up-regulated or higher (351):
Abcb11, Acaa2, Acads, Acox1, Acy1, Adamts1, Adi1, Adora3, Auh, Agt, Ahcy, Akr1c14, Akr1d1, Alb, Aldh3a2, Apcs, Apoa2, Arf4, Arl2bp, Asgr1, Aspg, Atad1, Atad3a, Tat, Atp1b1,
Atp5f1d, Atp5mc1, Atp5mc3, Atp5mf, Azgp1, Babam2, Bckdhb, Bkgd, Bmal1, Bola1, Btf3, Btg2, C17h6orf62-ps1, C1h11orf58, C1qbp, C5l1, C9, Canx, Cbs, Ccdc126, Ccdc47, Cdc50a, Cdk11bl1, Cdkn1a, Cdo1,
Chkb, Chpt1, Ciapin1, Cisd1, Cks1b, Clec4f, Clk4, Clpx, Cltc, Cmbl, Cmpk1, Copb2, Cox5a, Cox7b, Cpt2, Creg1, Cstb, Ctsl, Cyb5a, Cycs, Cyp1a1, Cyp1a2, Cyp2c11, Cyp2c22, Cyp2c6,
Cyp3a18, Cyp3a23-3a1, Cyp3a9, Ddx27, Degs1, Dhdds, Dlat, Dmgdh, Dnaja2, Dohh, Dstn, Ece1, Eif2s1, Eif4a1, Eif4e, Eif5, Emc3, Enc1, Ephx1, Ethe1, Fahd2a, Fastkd2, Fbp1, Fbxo9, Fbxw5,
Fmo3, Fmo5, Ftcd, G3bp2, G6pc1, Gadd45a, Gc, Gckr, Gda, Gdi2, Gk, Glod5, Gls2, Gnmt, Gpat4, Grpel1, Gsta2, Gstm1, Gstt3, Hadh, Havcr1, Herpud1, HIAT1, Hmga2, Hmgn1,
Hmox1, Hp, Hsd17b10, Hsd17b6, Hspb8, Hspe1, Ibsp, Ifngr1, Ifrd1, Il6r, Immt, Insig2, Irak1, Isca1, Isca2, Itih3, Itpa, Jagn1, Kdelr2, Klf9, Lamp2, Ldha, Ldhal1, Lgalsl, LOC120101643,
Lrpap1, Lsm5, Ltap1, Map2k5, Mapk6, Marchf6, Mat1a, Mat2b, Mbl1, Mcrip2, Mdh1, Mfsd2a, Mgst1, Mif, Mlycd, Mpnd, Mrpl16, Mrpl32, Mrpl43, Mrpl9, Mrps23, Mrps31, Mrps7, Msrb1, Mtss1,
Myo1b, Nap1l4, Ndufa5, Ndufv2, Nedd4l, Nedd8, Nek7, Nifk, Nlgn2, Nme2, Nob1, Nploc4, Npm1, Nptxr, Nr1i2, Nrbp2, Ntmt1, Nubp1, Nudt4, Nupr1, Orm1, Pah, Pbld1, Pck1, Pdcd2,
Pdk4, Pecr, Pex11a, Pfdn5, Pgam1, Pgrmc1, Phb2, Pigr, Pitpnb, Plpbp, Pnpla2, Pnrc1, Pnrc2, Polg2, Popdc2, Ppa1, Ppcs, Ppif, Ppp1cb, Ppp1r3c, Ppp2ca, Prodh1, Psma1, Psma4, Psma5,
Psma6, Psmb3, Psmb4, Psmb7, Psmc1, Psmc2, Psmd12, Psmd3, Psmd6, Psmd9, Psme4, Ptcd3, Pttg1ip, Pum3, Pxmp4, Rab5if, Rack1, Rbbp7, Rbis, Rbm3, Rbm39, Rbm8a, Rbp1, Rcl1, Rdh16,
Retreg1, Retsat, RGD1561181, RGD1563521, Rida, Rnasek, Rnf139, Rnf8, Rpl10a, Rpl12, Rpl23, Rpl39, Rps17, Rps19, Rps20, Rps6, Rpsa, Rraga, Rsl1d1, Rtcb, Sar1b, Sccpdh, Sdf2l1, Sdhb, Sds,
Sec22b, Sec23b, Selenbp1, Selenof, Selenop, Sephs2, Serpina10, Serpina3c, Shmt2, Skic8, Slc25a20, Slc25a25, Slc25a33, Slc2a2, Slc37a4, Slc38a2, Slc38a4, Slc3a2, Slu7, Smad5, Sod2, Srm, Srsf11, Srsf5, Srxn1,
Stard7, Stat3, Sub1, Sult1a1, Sult1e1, Sumo3, Tacr1, Tars1, Tbca, Tbce, Tfam, Tgoln2, Timm10, Timm13, Tmed2, Tmed7, Tmed9, Tmem11, Tmem14c, Tmem205, Tmem256, Tns1, Tor3a, Tp53i13, Tprg1l,
Trir, Tsku, Ttc1, Tuba1b, Txn1, Txndc12, Uba2, Ubald1, Ube2b, Ube2g2, Ubl3, Ubr5, Ubr7, UGT1A6, Ugt2b15, Uqcrc2, Uqcrh, Use1, Usp33, Vdac3, Vmp1, Vrk3, Wbp1l, Wdr12, Zfp354a,
Zfp36

Down-regulated or lower (249):
Pxmp2 Bach1 Ptgr1 Bsg Pnp HSD3B Prdx4 Cpn1 Oaf Rps3a Cdh1 Spp2 Idi1 Rarres2 Rpl6 Fads1 Rcbtb2 Apoa1 Slc38a3 Fasn Mrfap1 Anapc11 Cyp51 Clk3 Fetub
Abhd14b Esd RT1-Da Plpp3 Nudt14 Nt5e Mtarc2 Nr1h3 Gck Fmc1 C4bpb Fads2 Ctdsp1 Copz1 Pemt Laptm4b Serpina3m Hrg Adh1c Wdr11 Lhpp Akr1a1 Mrps5 Sigmar1 Rnls
Sc5d Stbd1 Snapin Hacl1 Tst Serpina3n Fcgrt Stmp1 Cyp2a2 Tent4b Tcea3 Btbd2 Adh4 Slco2b1 Tmem50a Ccs Agxt2 Arap1 Apoa5 Atp5f1c Alad Fabp1 Mvd Ang Arhgef19
Polr2i Sod1 Tmem176a Cpt1a Gys2 Cyp7a1 Mgat4b Vkorc1 Nsdhl Plpp6 Ndufaf3 Hsbp1 Ei24 Erlin1 Nfib Stac3 Dhrs1 SULT1C1 Adss2 Dpys Hhex Sdc2 Gucy1b2 Id3 Lrp1
Adtrp Depp1 Slc19a2 Rnase4 Plg Ugp2 Abat Nit2 Ssna1 Ca3 Hmgcs1 Clp1 Rps11 Cops4 Ugdh Comt Avpr1a Ndufb8 Tspan31 Cpb2 Clu RGD1565889 Gbe1 Furin Fdft1
Eef1b2 Mtarc1 Pdia5 Lipc Mrps18b Ppdpf Klkb1 Zfp36l1 Tpsb2 Hspa8 Lypla2 Acss2 Fmo1 Tmem204 Abcc6 Dio1 Pex13 Nrep Cops9 Cxcl12 RGD1565157 Pgrmc2 Acly Stap2 Mrps30
Baat Smco4 Hao2 Smagp Msmo1 Mpc1 Cela1 Tsc22d1 Bri3 Ndufs7 Nipsnap3a Cyp2e1 Acox2 Asgr2 Apoc1 Etfb Smpd1 Myh9 Ak3 Dhrs3 Abhd2 Sparc Amfr Cyp8b1 Itm2c
Fgb Plekhb1 Gne Hsd17b2 Slc10a1 Ca5a Egfr Pyroxd2 Cp Xylb Hpn Dlc1 Pkig Slc22a7 Nme3 Smim8 Manba Adipor2 Pmvk Cavin3 Tmem150a Cnn3 Nit1 Arl1 Fabp7
Sorbs1 Ankrd46 Stard10 Slc25a30 Prph Reln Pon1 Prodh2 Pts Pabir1 Serping1 Galnt11 Ndufb11 Dnase1l3 Cideb Helz2 Acsl1 Glul Crym Glyatl2 Lgals8 Pex19 Ddc Carhsp1 Uox
Mvk Cyp2f4 Cldn3 Kmo Dhtkd1 Prkd3 Dgat2 Amacr Tpt1 Slc22a18 Grhpr Cdip1 Cth F10 Gsap Slc22a1 Gars1 Haao Dram2 St3gal6 Sult2a1 Eci3 Serpind1 C13h1orf115
